Organism: Homo sapiens
Source: Enrichr library LINCS L1000 Chem Pert
Set type: genes differentially expressed after treatment with a drug or compound
Resource: https://clue.io/

Up-regulated or higher (41):
- ADCY2 (adenylate cyclase 2)
- ADH5 (alcohol dehydrogenase 5 (class III), chi polypeptide)
- ADM (adrenomedullin)
- APEH (acylaminoacyl-peptide hydrolase)
- ARID4B (AT-rich interaction domain 4B)
- ASB4 (ankyrin repeat and SOCS box containing 4)
- ASPN (asporin)
- BATF (basic leucine zipper ATF-like transcription factor)
- BIN3 (bridging integrator 3)
- BMP1 (bone morphogenetic protein 1)
- CACNB2 (calcium voltage-gated channel auxiliary subunit beta 2)
- CASP10 (caspase 10)
- CCHCR1 (coiled-coil alpha-helical rod protein 1)
- CD164 (CD164 molecule)
- CD6 (CD6 molecule)
- COPS8 (COP9 signalosome subunit 8)
- DIMT1 (DIM1 rRNA methyltransferase and ribosome maturation factor)
- DOCK9 (dedicator of cytokinesis 9)
- DPY19L4 (dpy-19 like 4)
- DSG2 (desmoglein 2)
- EIF2B3 (eukaryotic translation initiation factor 2B subunit gamma)
- EP400 (E1A binding protein p400)
- FAM120A (family with sequence similarity 120 member A)
- FN1 (fibronectin 1)
- FTSJ1 (FtsJ RNA 2'-O-methyltransferase 1)
- GABBR2 (gamma-aminobutyric acid type B receptor subunit 2)
- GAL (galanin and GMAP prepropeptide)
- GHR (growth hormone receptor)
- HES1 (hes family bHLH transcription factor 1)
- HNRNPH2 (heterogeneous nuclear ribonucleoprotein H2)
- IDH2 (isocitrate dehydrogenase (NADP(+)) 2)
- IGFBP1 (insulin like growth factor binding protein 1)
- IGFBP2 (insulin like growth factor binding protein 2)
- LMF2 (lipase maturation factor 2)
- LTB (lymphotoxin beta)
- NOTCH1 (notch receptor 1)
- PDIA6 (protein disulfide isomerase family A member 6)
- SYNRG (synergin gamma)
- TCP10L (t-complex 10 like)
- USP6NL (USP6 N-terminal like)
- VIPAS39 (VPS33B interacting protein, apical-basolateral polarity regulator, spe-39 homolog)

Down-regulated or lower (18):
BUB1, NQO2, PTPRJ, KATNA1, ITGB4, NPR2, NTRK2, CR2, CREB1, BCL10, SPDL1, NCK2, DNAH3, INF2, COLQ, ARHGAP15, BCKDK, CYP3A43

Gene set: CPC007 HT29 24H-BRD-K15467014-10.0
